JAK2 knockdown 96h A549
Homo sapiens, Enrichr library L1000 Kinase and GPCR Perturbations

Set type: genes differentially expressed after knockdown, knockout, mutation or overexpression of the named gene
Resource: https://clue.io/

Up-regulated or higher (300):
NUDC, RAD54L2, ZNF710, OR2J2, ARHGAP26, B3GNT1, GREB1, ZPR1P1, KDSR, FAM76A, LZTS1, ALPI, MYO9B, CYSLTR1, MAPKBP1, FBXW10B, MORC3, TNKS, TTC9, TP53AIP1, EPM2A, BTN2A3P, VN1R1, GPR173, ZW10,
AGTR2, PRKCG, EN2, IFT54, MAU2, USP6NL, BMP5, ZNF225, KLRC4, TAF7L, IL36RN, H2BC11, HCN4, CPSF4, DCAF13, KMT2D, SYF2, AAK1, SP2, LOC100134713, CHRNA4, DRD2, NEUROD2, BMP8A, RAB9BP1,
ELL, CCDC85B, PLA2R1, PRO2964, GTF2E2, WBP4, ZNF224, EXOSC1, CLTCL1, SLTM, SMG7-AS1, PRDM2, CCDC40, LINC01711, SCARB1, HES2, CYP2U1, RHBDL1, PPP4R2, KBTBD2, HCN2, FGF22, PCDHB17P, TAF6L, LDLR,
PSME4, HMGCR, TRMT44, ZNF205-AS1, SDHB, RALGAPA1, ZBTB33, CCDC106, FSCN2, NCKIPSD, NRG2, LRTM1, SLC4A10, GEMIN7, SPATA31C2, DUSP4, RAB7A, RPS28, LILRP2, GTF2F1, RFPL1, OR52A1, TRPM1, ZNF696, PCDH11X,
FOXD2, CHD4, PHAF1, ZNF34, ERC2-IT1, IL17A, TTLL5, SCAND2P, SRPK2, WIPI2, RARS2, NAG18, TACC1, NUFIP1, MED6, CSNK1E, CCDC30, EBP, PPFIA3, ABCC9, EXTL3, SLC6A9, LIMS3, TSPAN2, FKRP,
CHD7, PDCD11, ERC1, STAM2, EIF3M, PTPN12, NUMB, IKZF1, ZER1, PTPN21, DRICH1, H4C8, ASMTL-AS1, ADRA1B, NMUR1, ATP2B3, SPPL2B, CRHR2, OCLM, LOC646934, PEX16, CFAP43, PCDHA2, ZNF180, ZNF174,
CATR1, ZKSCAN5, ZNF3, MED8, IL22, EBNA1BP2, CCDC33, MYBBP1A, URB1, ZNF614, DCAF4, COQ8B, PKD2L2, KDM4A, LAMB4, SRRT, EPS15L1, LSS, AKT2, ZNF142, TBC1D17, KIAA1654, TRIP11, TEX12, DHDDS,
ZFTRAF1, ZC3H7B, IFNA6, EHMT2, INPP5B, CDS1, LOC100287483, ACHE, SUGP1, LRRC14, IFNA1, BPESC1, OSGIN2, SRD5A3, MYH15, ELAC1, TBX1, MAGOH, GPR39, ZNF80, ATP1B4, H2BC15, NPY2R, PCDHA5, IVD,
GPR75, PSMB10, ZNF556, PPIEL, TMEM259, KIF25-AS1, SMAD5-AS1, PLAAT2, EVI5, ARNT, CCL23, TRPC5, MYT1L, ZNF235, GCC1, CADM4, LOC51145, WDR46, DELEC1, BPY2, SNX16, LARP4B, KLF17P1, POLR1C, RASAL2,
AHSA1, ZNF155, ZNF221, TEX41, YES1, MTRF1L, GDNF, ADRA1A, ELOA, MYF5, LATS1, MPIG6B, TTLL4, ZNF550, ACKR2, CHERP, DDX42, KANSL3, RPL23AP53, RREB1, BLZF1, CDH4, PPP1R10, MTDH, SPATA31F2P,
RASGRF1, PDE1C, CRYBG2, PML, OPRM1, PDE12, PCYT1A, PLAA, IFNA2, FOXE3, GTPBP1, NOS2, ZNF471, LOC100130331, FETUB, ZNF8, MAT2A, DPY19L1P1, MECP2, RFX1, REPS1, ZNF549, SPICE1, SPAG11A, DHODH,
MYEF2, HAUS7, CD68, PROZ, FASTKD4, ZNF343, SMARCA4, TECTA, RRP8, ADARB2, MMP26, EMC1, SEMA3D, NEURL1, BAIAP2, MBL1P, DHX34, RAC1, TMF1, ZNF280A, LY6G6E, ALX4, IPO8, KCNC4, APOBR

Down-regulated or lower (300):
PAFAH1B2, RPL41, MPPED1, CHAF1A, TAS2R13, CEBPB, TNK1, SNTB2, RPL21, KIF20B, CPSF6, GRID2, KRTAP2-4, ST8SIA2, FANCA, CNGB3, DLD, NRXN1, TMEM109, OR3A2, NPBWR2, SETD1A, ARMCX4, USP33, C3orf36,
ALG12, KIF5A, CABP5, KCNA2, CDC23, CLCNKB, RPS20, LIM2, KCNJ4, PAX4, ADCK2, CPN1, RPL9, OR1D2, RBM19, CASR, PMS2P3, MIA2, DCLK2, DHFR, PMCHL1, TRMT61B, BSN, SLCO5A1, DUSP21,
RPL19, PDIA2, OR1F2P, TRNAU1AP, RAD51, PCMT1, ZCCHC4, SOCS3, PARP1, FSCN3, OR5I1, DLX4, TPSD1, CCDC70, POLR2H, FOXC2, GPR32, HAUS5, CYREN, KRT35, CACNA1F, DNA2, FAM182A, PPIL6, ANP32CP,
HOXD13, ZNF76, PRKN, ACVR1B, MASP1, OPRL1, GRIK2, NOL12, TSKS, JMJD6, ADAM19, POU3F1, NDUFAF5, PPIE, WDCP, DISC1, VAPB, ULK4, DCTN2, HTR7P1, SLC30A3, AMELY, POLR3F, N4BP3, KRTAP5-9,
SORCS3, HJURP, LOC100507424, EDEM2, DTX2P1-UPK3BP1-PMS2P11, KCNAB3, PRKACG, PANK2, RPL7A, ITGAE, SLC14A2, ZNF639, RPS3A, SFI1, C1orf159, PIWIL2, PPM1F, KCNA4, MRPS2, AMOT, LENEP, DIAPH2-AS1, NACA, PDHA2, CDC25A,
RPS15A, CRYGB, GSN-AS1, HROB, COG4, HMG20B, EFCAB11, UROS, SLITRK2, SLC34A1, RCC1L, BAD, FER1L4, LINC00472, DDO, GABARAPL3, TULP2, TFDP3, RPL27, RPS4X, GABRQ, SOX30, SLC25A24, SLC19A4P, UPK2,
LYRM9, SOCS7, SCIN, DOHH, ICMT, RPS29, SCTR, PARD6B, TMEM151B, FOXP3, FOSL2, GNRH1, EPHB6, TFAP4, ATP5PO, LINC01587, BNIP1, PRM1, ILK, EMX1, GJA8, DNM1, KLHDC2, GATA2, RARG,
MATR3, CCDC87, DNAL4, RPS10, SYNGR1, CACNA1I, PRM2, KLHL3, ARL4D, RPS14, LINC00474, SELENOF, PCDH1, SCLY, CCHCR1, MTMR8, MKRN7P, GIPR, PSME2, CDK10, IRS4, UNC5B, SMAD9, CEP43, RRH,
RUNX2, CLTC, PSORS1C1, TUB, ZNF208, PDGFB, FNDC8, RBMXL2, DKKL1, PYGL, GAS8-AS1, GPR25, NUP214, FGF3, DPYS, ABCB11, TRPC7, PKDREJ, ACTL7B, MBD2, TTC21B, C13ORF41, ZDHHC17, CEMIP2, TADA3,
SAA3P, DRG1, FOXN1, PRPS1L1, HECW1, AOC2, RGR, PPP1R2C, KLK15, SIRT5, TRIM17, LOC100130741, TMC7, RPL30, NACA2, RPS6, CCNB1, CCDC57, ARK2N, USP2, MXD3, KCNIP2, TIMM9, PGK2, TAF9,
UCP3, MED22, HFE, SOCS1, CEP41, RPL18, SYT12, PFN1, KIF1C, ACSBG2, SEMA7A, DRD4, TSC1, RHEB, RGS7, USP49, CINP, AAAS, ETFB, SHCBP1L, FRG1, MS4A2, FOXN3-AS2, CHRNE, S100A6,
CBL, PGRMC1, PPWD1, HCG26, LAMA1, LILRA5, SLC2A4, DECR1, HDAC3, BLOC1S1, KRT83, FRMD1, SSTR5, NFKBIB, AZGP1P1, INHBC, PRKAA2, APOO, CABP1, HTR3B, DGCR5, ZMAT4, CRHR1, HSPA12A, RCE1
